Organism: Homo sapiens
Source: Harmonizome dataset LINCS L1000 CMAP Signatures of Differentially Expressed Genes for Small Molecules
Set type: small molecule perturbation
Association: gene-small molecule associations by differential expression of gene following small molecule perturbation
Measurement: gene expression by L1000 assay

Increased expression (113):
- 1060P11.3
- A2M (alpha-2-macroglobulin)
- ABCG1 (ATP binding cassette subfamily G member 1)
- ALOX5 (arachidonate 5-lipoxygenase)
- APOD (apolipoprotein D)
- AQP3 (aquaporin 3 (Gill blood group))
- AREG (amphiregulin)
- ATF3 (activating transcription factor 3)
- BTG2 (BTG anti-proliferation factor 2)
- CA2 (carbonic anhydrase 2)
- CADM1 (cell adhesion molecule 1)
- CCL4 (C-C motif chemokine ligand 4)
- CD83 (CD83 molecule)
- CDC50B (cell division cycle 50 P4-ATPase accessory subunit B)
- CDKN1A (cyclin dependent kinase inhibitor 1A)
- CENPE (centromere protein E)
- CHI3L1 (chitinase 3 like 1)
- COL3A1 (collagen type III alpha 1 chain)
- CPE (carboxypeptidase E)
- CSTA (cystatin A)
- CTSK (cathepsin K)
- CXADR (CXADR cell adhesion molecule)
- CXCL10 (C-X-C motif chemokine ligand 10)
- CXCL2 (C-X-C motif chemokine ligand 2)
- CXCL8 (C-X-C motif chemokine ligand 8)
- CXCL9 (C-X-C motif chemokine ligand 9)
- CYP26B1 (cytochrome P450 family 26 subfamily B member 1)
- DDB2 (damage specific DNA binding protein 2)
- DST (dystonin)
- DUSP2 (dual specificity phosphatase 2)
- EGR1 (early growth response 1)
- EGR2 (early growth response 2)
- EPCAM (epithelial cell adhesion molecule)
- FDXR (ferredoxin reductase)
- FEZ1 (fasciculation and elongation protein zeta 1)
- FILIP1L (filamin A interacting protein 1 like)
- FUT1 (fucosyltransferase 1 (H blood group))
- GADD45A (growth arrest and DNA damage inducible alpha)
- GCH1 (GTP cyclohydrolase 1)
- GDF15 (growth differentiation factor 15)
- GFOD1 (Gfo/Idh/MocA-like oxidoreductase domain containing 1)
- GOLGA8H (golgin A8 family member H)
- GPR37 (G protein-coupled receptor 37)
- H1-2 (H1.2 linker histone, cluster member)
- H2AC6 (H2A clustered histone 6)
- H2AX (H2A.X variant histone)
- H2BC12 (H2B clustered histone 12)
- H2BC12L (H2B clustered histone 12 like)
- H2BC21 (H2B clustered histone 21)
- H2BC5 (H2B clustered histone 5)
- H2BC6 (H2B clustered histone 6)
- H2BC7 (H2B clustered histone 7)
- HOPX (HOP homeobox)
- HSPA2 (heat shock protein family A (Hsp70) member 2)
- ICAM1 (intercellular adhesion molecule 1)
- IER5 (immediate early response 5)
- IFI27 (interferon alpha inducible protein 27)
- IFITM1 (interferon induced transmembrane protein 1)
- IFNAR1 (interferon alpha and beta receptor subunit 1)
- ISYNA1 (inositol-3-phosphate synthase 1)
- JUNB (JunB proto-oncogene, AP-1 transcription factor subunit)
- KCNJ2 (potassium inwardly rectifying channel subfamily J member 2)
- KLF5 (KLF transcription factor 5)
- KRT14 (keratin 14)
- KRT17 (keratin 17)
- KRT23 (keratin 23)
- KRT5 (keratin 5)
- KRT6B (keratin 6B)
- LAMP3 (lysosome associated membrane protein 3)
- MAFF (MAF bZIP transcription factor F)
- MMP9 (matrix metallopeptidase 9)
- NEFL (neurofilament light chain)
- NFKB2 (nuclear factor kappa B subunit 2)
- NFKBIA (NFKB inhibitor alpha)
- NMU (neuromedin U)
- NR4A2 (nuclear receptor subfamily 4 group A member 2)
- PCSK1 (proprotein convertase subtilisin/kexin type 1)
- PELI1 (pellino E3 ubiquitin protein ligase 1)
- PERP (p53 apoptosis effector related to PMP22)
- PLA2G4A (phospholipase A2 group IVA)
- PMAIP1 (phorbol-12-myristate-13-acetate-induced protein 1)
- PTN (pleiotrophin)
- PTPRN2 (protein tyrosine phosphatase receptor type N2)
- RCAN2 (regulator of calcineurin 2)
- RELB (RELB proto-oncogene, NF-kB subunit)
- RGCC (regulator of cell cycle)
- RGS16 (regulator of G protein signaling 16)
- RNASE1 (ribonuclease A family member 1, pancreatic)
- RPP38 (ribonuclease P/MRP subunit p38)
- SAT1 (spermidine/spermine N1-acetyltransferase 1)
- SCGB2A2 (secretoglobin family 2A member 2)
- SCPEP1 (serine carboxypeptidase 1)
- SERPINB5 (serpin family B member 5)
- SERPINF1 (serpin family F member 1)
- SESN1 (sestrin 1)
- SFN (stratifin)
- SLPI (secretory leukocyte peptidase inhibitor)
- SPINT2 (serine peptidase inhibitor, Kunitz type 2)
- SQOR (sulfide quinone oxidoreductase)
- STAT1 (signal transducer and activator of transcription 1)
- TBX2 (T-box transcription factor 2)
- TENT5A (terminal nucleotidyltransferase 5A)
- TFAP2B (transcription factor AP-2 beta)
- TIMP1 (TIMP metallopeptidase inhibitor 1)
- TMT1A (thiol methyltransferase 1A)
- TNFAIP3 (TNF alpha induced protein 3)
- TOX (thymocyte selection associated high mobility group box)
- TRIM2 (tripartite motif containing 2)
- TRIM22 (tripartite motif containing 22)
- TXNIP (thioredoxin interacting protein)
- VAMP1 (vesicle associated membrane protein 1)
- VTCN1 (V-set domain containing T cell activation inhibitor 1)
- ZC3H12A (zinc finger CCCH-type containing 12A)

Decreased expression (39):
- ADH5 (alcohol dehydrogenase 5 (class III), chi polypeptide)
- AK4 (adenylate kinase 4)
- ALCAM (activated leukocyte cell adhesion molecule)
- ATP2B4 (ATPase plasma membrane Ca2+ transporting 4)
- BIN1 (bridging integrator 1)
- BNIP3 (BCL2 interacting protein 3)
- CAP2 (cyclase associated actin cytoskeleton regulatory protein 2)
- CCND1 (cyclin D1)
- CDH2 (cadherin 2)
- CEP170 (centrosomal protein 170)
- CHD7 (chromodomain helicase DNA binding protein 7)
- CNN3 (calponin 3)
- EPHB2 (EPH receptor B2)
- FLNB (filamin B)
- FN1 (fibronectin 1)
- GLIPR1 (GLI pathogenesis related 1)
- HAS2 (hyaluronan synthase 2)
- HOXA5 (homeobox A5)
- IARS2 (isoleucyl-tRNA synthetase 2, mitochondrial)
- IL6ST (interleukin 6 cytokine family signal transducer)
- ITGA6 (integrin subunit alpha 6)
- LOX (lysyl oxidase)
- LRIG1 (leucine rich repeats and immunoglobulin like domains 1)
- MOK (MOK protein kinase)
- NEK7 (NIMA related kinase 7)
- PDLIM5 (PDZ and LIM domain 5)
- PLOD2 (procollagen-lysine,2-oxoglutarate 5-dioxygenase 2)
- QPRT (quinolinate phosphoribosyltransferase)
- SCD (stearoyl-CoA desaturase)
- SLC16A3 (solute carrier family 16 member 3)
- TBL1XR1 (TBL1X/Y related 1)
- TGFBR2 (transforming growth factor beta receptor 2)
- TNS1 (tensin 1)
- TRAM2 (translocation associated membrane protein 2)
- VCAN (versican)
- VPS28 (VPS28 subunit of ESCRT-I)
- WWP1 (WW domain containing E3 ubiquitin protein ligase 1)
- ZBTB18 (zinc finger and BTB domain containing 18)
- ZMIZ1 (zinc finger MIZ-type containing 1)

Gene list: BRD-K46056750_AZD-7762_HA1E_24_h_1.11_um
